Silenced gene: ERI1
Species: Homo sapiens
Database: CM4AI KOLF21J CRISPRi Gene Perturbation Atlas, Harmonizome

Up-regulated genes (231):
ABCC11, ABCG8, ACE2, ANGPTL3, ANTKMT, APOBEC1, APOC2, APOC4, AQP5, ARMH2, ARMS2, ATOH8, BMP8B, BRI3, C1GALT1C1L, C7orf57, CA1, CAP1, CAPN14, CARMIL2, CCDC154, CCL3L3, CCNI2, CD1C, CD200R1,
CD24, CD3D, CD3G, CD8A, CDCP2, CDHR5, CES5A, CFL1, CGB7, CIMAP1D, CLDN7, CLIC2, CLRN1, COL9A2, COLEC10, COX8C, CSRP3, CST11, CTAGE15, CXorf65, CYP2C19, CZIB, DBNDD2, DDX11, DDX4,
DMRT2, DMRT3, DNAAF1, DNAH12, DRC4, DSG1, DUSP8, ECHS1, EIF3G, EIF3K, ELAVL1, ERICH4, EVPL, FAAH, FAM163A, FAU, FCRLB, FOXA2, FOXC1, FPR2, FSHR, GALP, GAPDH, GDF5, GET4,
GIPC3, GJC2, GML, GNRHR, GOLGA8N, GPAT2, GPX1, GPX6, GSTT2B, H2BK1, HESX1, HNF1A, HOPX, HTR1B, ICAM5, IFITM10, IL19, IMPDH2, IQCJ, IRF8, ITFG1, JPH3, JUN, KCNMB1, KLK7,
KRT15, LAPTM4A, LBHD2, LEMD1, LGALS9, LIMS3, LIN9, LOC107986837, LOC124903372, LRRC28, LY6L, MACC1, MAP6, MBLAC1, MEP1B, MNX1, MORN5, MRPS11, MRPS33, MS4A12, MS4A5, MSMP, MYADML2, NDST4, NLRP14,
NRGN, NUGGC, NXPE2, OLFM4, OPTC, OR2V2, OR51M1, OR5A2, P2RX1, P2RY6, PADI4, PAFAH1B3, PDCL2, PHF3, PKD1L1, PLA1A, PLEKHA5, PNMA8B, POLR3D, POTEJ, PPIP5K1, PPP1R1A, PRB1, PRDX2, PRG2,
PROSER2, PRR29, PRR35, PSMC5, PXT1, R3HDML, RAB34, RAX2, RBM45, RBP4, REELD1, REN, RESP18, RFPL3, RHAG, RIIAD1, RNASE9, ROBO4, RPL18, RPL21, RPL5, RPS10, RRAD, RWDD2B, SEPHS2,
SERPINB3, SFRP5, SH3BP5L, SIRPB1, SIX6, SLC13A2, SLC13A5, SLC22A13, SLC22A16, SLC32A1, SLC6A1, SLC6A12, SLC6A20, SLC71A2, SMPD1, SPACA5, SPATA31A7, SRGN, SRP9, TALDO1, TAS2R42, TBX3, TBXA2R, TDRD6, TEX19,
TEX38, TGFB3, TH, TIMD4, TIMM8B, TMEM200B, TMIGD2, TNFRSF13B, TNFRSF1A, TNFRSF9, TPPP2, TPRX1, TPSD1, TPTE, TRPM2, TRPV4, TSPAN32, TTC24, TTI2, TUBA3E, TUBB1, TXLNB, UPK3A, VCX3A, WDR17,
YPEL4, ZBTB4, ZNF556, ZNF561, ZNF596, ZNF630
